LJP005 A375 24H-WH-4-025-10
Homo sapiens, Enrichr library LINCS L1000 Chem Pert

Set type: genes differentially expressed after treatment with a drug or compound
Resource: https://clue.io/

Up-regulated or higher (76):
ACAT2, ACKR3, ANGPTL2, ASS1, ATF3, BCL6, C14orf132, C6orf62, CCL20, CCN3, CD14, CD163, CDC50B, CFB, CHI3L1, CITED2, COL11A1, CYP51A1, DHCR24, DOK5, EFNA1, EPHX1, ERBB4, ESR1, FAM117A,
FCGBP, FEZ1, FRY, FTH1, GAS6, GATA2, GDPD5, GLUL, GPNMB, HMGCR, HMGCS1, HMOX1, IDH1, IFITM1, IGL, INSIG1, LAMA3, LSS, LY96, MAFB, MAPK13, MSMO1, MTSS1, MXI1, NEAT1,
NR4A2, NUPR1, OPTN, P2RX4, PEG3, PELI1, PRUNE2, RETREG1, RUNX1T1, SCGB1D2, SCGB2A1, SLC2A3, SLC30A1, SLC67A1, SPP1, SQLE, SULF1, TMT1A, TPP1, TRIM22, TTC39A, UFM1, XIST, ZMAT3, ZNF331,
ZNF91

Down-regulated or lower (54):
ACOT7 ASF1B BIRC5 CBFB CCNA2 CCND1 CD24 CDC20 CDC25A CDK1 CENPA CENPU CIT CKS2 DKK1 DTL EZH2 FABP5 FHL1 FSTL1 GINS2 GNAS GOLT1B ITGA6 KIF14
KIF20A KRT18 KRT7 KRT81 MALL MCM10 MCM5 MELK MKI67 MYBL2 NCAPD3 NPY PAICS PCLAF POLE2 PRC1 RFX5 RRM2 SNRPB SPARC STMN1 TGFBR2 TOP2A TPX2 TRIP13
TYMS UBE2C UBE2S ZWINT
